Set: MDC1
Species: Homo sapiens
Database: Harmonizome dataset CM4AI KOLF21J CRISPRi Gene Perturbation Atlas
Description: mediator of DNA-damage checkpoint 1. The protein encoded by this gene contains an N-terminal forkhead domain, two BRCA1 C-terminal (BRCT) motifs and a central domain with 13 repetitions of an approximately 41-amino acid sequence. The encoded protein is required to activate the intra-S phase and G2/M phase cell cycle checkpoints in response to DNA damage. This nuclear protein interacts with phosphorylated histone H2AX near sites of DNA double-strand breaks through its BRCT motifs, and facilitates recruitment of the ATM kinase and meiotic recombination 11 protein complex to DNA damage foci. [provided by RefSeq, Jul 2008] (NCBI Entrez Gene Database, 9656)
Set type: gene perturbation
Association: gene-gene perturbation associations by differential expression of gene A following perturbation of gene B
Measurement: gene expression by RNA-seq

Increased expression (238):
NANOS3, CABS1, TMEM191B, PAX6, LILRB5, FOLR3, SCNN1G, SSTR5, MFAP5, C19orf67, SH2D6, CXorf65, OR10A6, MAGEA2, HES7, HES4, PNMA5, PCDHGB3, RASSF10, RRAD, AZGP1, AFM, GPR26, PECAM1, UNC45B,
MMP28, TAS2R19, TRPC5OS, CLEC14A, CPLX4, CRYAA, GPAT2, MC2R, LEP, S100A1, GMNC, CPB1, CA7, HAS1, BAAT, LOC124900192, BSX, PTGER1, ZNF556, RGPD3, KHDC3L, SNAI2, BSND, PRH1-TAS2R14, GUCY1A1,
SMIM40, FAM237B, VSIR, GPAT3, MYH7, HTRA4, FIMP1, SLC2A2, LORICRIN, PLPP4, CIROP, FAM90A11, FAM240C, NOTCH2NLB, ZNF593OS, TMEM238L, LHFPL7, ACP4, CCDC197, TMEM225B, SMPX, ABCA9, HNF1A, ACOT1, LBHD1,
OVGP1, SIX1, TMPRSS11F, LAPTM5, TNFRSF13B, ASB15, TREM2, C4orf17, LRIT3, CACNA1S, DLK2, ASIC3, FGFBP1, OR2D2, SAMD15, UTS2, INSRR, PRR18, SIM2, CTRC, PCP2, FNDC8, PCDHGB1, TP53AIP1, PPP1R14D,
HOPX, EPHA10, C8B, HLA-DOB, TOPAZ1, IHH, CRYBA1, SULT1E1, ABCA10, KCNK3, VWA3A, MUC17, ETNPPL, LRRIQ3, KLHL1, SULT2A1, EFCAB9, HSPA1L, CPA2, RGSL1, CYS1, RANBP3L, BAHCC1, BRDT, MUC13,
EPX, CARD9, ROS1, CRYBB2, ESPNL, AGBL4, GBX1, GREM1, BANF2, TTC24, TMEM255A, C5orf46, GPD1, ITGAL, CHST5, RTN4RL1, OR11G2, PLCD4, LHX2, IGFN1, RHAG, LAMP5, PATE1, TRPM8, PSG3,
CD8A, OR4D1, CNTN2, HNRNPA1L3, ALPK1, NACA, TMEM154, ZBTB42, PEX3, PTCHD1, TAB1, MZT2A, IDH3B, ZNG1F, PKD1L2, PLOD2, MGME1, HNRNPD, ERLIN2, TYMP, ANGPTL4, CEP20, RARS1, MARCHF11, SRPK1,
NRP2, RPS3A, PYCARD, RPL23A, ZDBF2, GRK3, OCEL1, SLC1A1, LPIN3, CDC26, ACTB, RWDD4, KCNJ2, PSMD6, HNRNPLL, NMD3, SNRNP48, SCO2, LAT, PDRG1, RARRES2, ORMDL2, STXBP3, MYH3, TRAPPC2L,
ERMAP, RPL3, CCT8, USP36, DCTPP1, MRPL58, SNRPN, BRD3OS, AVL9, GLRX2, MROH7, BTF3, ZNF446, MPZL3, ELMO1, BRI3, STBD1, C11orf98, STYXL1, CHMP6, RTCB, MINDY2, THBS1, NPM3, EID2B,
KIAA0319L, PSMA2, RPS2, MRFAP1, PDIA6, PSMB10, PSMG1, TP53TG5, RPS8, DNAAF10, TBC1D32, ERV3-1, RPL7A

Decreased expression (137):
- ATP12A (ATPase H+/K+ transporting non-gastric alpha2 subunit)
- LONRF2 (LON peptidase N-terminal domain and ring finger 2)
- EDN1 (endothelin 1)
- FBXO6 (F-box protein 6)
- DGKD (diacylglycerol kinase delta)
- PPP1R3A (protein phosphatase 1 regulatory subunit 3A)
- LY6G5C (lymphocyte antigen 6 family member G5C)
- TRAM1L1 (translocation associated membrane protein 1 like 1)
- ANGPT4 (angiopoietin 4)
- ANKRD7 (ankyrin repeat domain 7)
- MCOLN3 (mucolipin TRP cation channel 3)
- PRB4 (proline rich protein BstNI subfamily 4)
- GOLGA6L4 (golgin A6 family like 4)
- ABCA13 (ATP binding cassette subfamily A member 13)
- TMIGD2 (transmembrane and immunoglobulin domain containing 2)
- IER5L (immediate early response 5 like)
- SMIM45 (small integral membrane protein 45)
- HRH1 (histamine receptor H1)
- IL2RB (interleukin 2 receptor subunit beta)
- UBE2U (ubiquitin conjugating enzyme E2 U)
- TNFSF4 (TNF superfamily member 4)
- PRR29 (proline rich 29)
- NWD2 (NACHT and WD repeat domain containing 2)
- TP53INP2 (tumor protein p53 inducible nuclear protein 2)
- BRINP3 (BMP/retinoic acid inducible neural specific 3)
- FGF4 (fibroblast growth factor 4)
- SLC39A4 (solute carrier family 39 member 4)
- GFAP (glial fibrillary acidic protein)
- PON1 (paraoxonase 1)
- KIF19 (kinesin family member 19)
- HAL (histidine ammonia-lyase)
- BCO1 (beta-carotene oxygenase 1)
- COL17A1 (collagen type XVII alpha 1 chain)
- CDK20 (cyclin dependent kinase 20)
- TEX29 (testis expressed 29)
- NSG2 (neuronal vesicle trafficking associated 2)
- FNDC11 (fibronectin type III domain containing 11)
- IP6K3 (inositol hexakisphosphate kinase 3)
- TENT5D (terminal nucleotidyltransferase 5D)
- PCDHAC1 (protocadherin alpha subfamily C, 1)
- FAM151A (family with sequence similarity 151 member A)
- LRRN4 (leucine rich repeat neuronal 4)
- CCDC178 (coiled-coil domain containing 178)
- AANAT (aralkylamine N-acetyltransferase)
- SLC11A1 (solute carrier family 11 member 1)
- GRIN1 (glutamate ionotropic receptor NMDA type subunit 1)
- BCO2 (beta-carotene oxygenase 2)
- DYNAP (dynactin associated protein)
- CCDC154 (coiled-coil domain containing 154)
- WFDC1 (WAP four-disulfide core domain 1)
- SCML4 (Scm polycomb group protein like 4)
- SCP2 (sterol carrier protein 2)
- OPRD1 (opioid receptor delta 1)
- METTL18 (methyltransferase 18, RPL3 N3(tau)-histidine)
- MMP11 (matrix metallopeptidase 11)
- PAN2 (poly(A) specific ribonuclease subunit PAN2)
- BST1 (bone marrow stromal cell antigen 1)
- USP4 (ubiquitin specific peptidase 4)
- ADGRB1 (adhesion G protein-coupled receptor B1)
- OSBPL6 (oxysterol binding protein like 6)
- FBXL17 (F-box and leucine rich repeat protein 17)
- SLC4A2 (solute carrier family 4 member 2)
- SORCS3 (sortilin related VPS10 domain containing receptor 3)
- B3GALT6 (beta-1,3-galactosyltransferase 6)
- LRRC37A3 (leucine rich repeat containing 37 member A3)
- PRPF8 (pre-mRNA processing factor 8)
- MFN1 (mitofusin 1)
- METTL6 (methyltransferase 6, tRNA N3-cytidine)
- MRPL54 (mitochondrial ribosomal protein L54)
- PHTF1 (putative homeodomain transcription factor 1)
- NTF3 (neurotrophin 3)
- LRMDA (leucine rich melanocyte differentiation associated)
- PDGFRL (platelet derived growth factor receptor like)
- UBE2K (ubiquitin conjugating enzyme E2 K)
- SEH1L (SEH1 like nucleoporin)
- YLPM1 (YLP motif containing 1)
- DDX31 (DEAD-box helicase 31)
- R3HDM4 (R3H domain containing 4)
- ERN2 (endoplasmic reticulum to nucleus signaling 2)
- SYNPO2L (synaptopodin 2 like)
- BIK (BCL2 interacting killer)
- RILPL1 (Rab interacting lysosomal protein like 1)
- PHC1 (polyhomeotic homolog 1)
- RCAN3 (regulator of calcineurin 3)
- MAP3K4 (mitogen-activated protein kinase kinase kinase 4)
- PLPP7 (phospholipid phosphatase 7 (inactive))
- SCN3B (sodium voltage-gated channel beta subunit 3)
- PPARGC1B (PPARG coactivator 1 beta)
- RAB3A (RAB3A, member RAS oncogene family)
- ORMDL1 (ORMDL sphingolipid biosynthesis regulator 1)
- TNRC6A (trinucleotide repeat containing adaptor 6A)
- AIG1 (androgen induced 1)
- TCEAL1 (transcription elongation factor A like 1)
- FBXW2 (F-box and WD repeat domain containing 2)
- INHBE (inhibin subunit beta E)
- GALNT1 (polypeptide N-acetylgalactosaminyltransferase 1)
- SPATA45 (spermatogenesis associated 45)
- SRCAP (Snf2 related CREBBP activator protein)
- EDNRA (endothelin receptor type A)
- SMKR1 (small lysine rich protein 1)
- TRPM4 (transient receptor potential cation channel subfamily M member 4)
- DMXL2 (Dmx like 2)
- OSBP (oxysterol binding protein)
- CR1L (complement C3b/C4b receptor 1 like)
- N4BP1 (NEDD4 binding protein 1)
- FAM43A (family with sequence similarity 43 member A)
- EXOC7 (exocyst complex component 7)
- GATAD2A (GATA zinc finger domain containing 2A)
- UBAC1 (UBA domain containing 1)
- ARHGAP6 (Rho GTPase activating protein 6)
- PIGU (phosphatidylinositol glycan anchor biosynthesis class U)
- LTBR (lymphotoxin beta receptor)
- SLC10A1 (solute carrier family 10 member 1)
- GFM1 (G elongation factor mitochondrial 1)
- FHIT (fragile histidine triad diadenosine triphosphatase)
- FBLN2 (fibulin 2)
- LNX1 (ligand of numb-protein X 1)
- STAU2 (staufen double-stranded RNA binding protein 2)
- SNRNP27 (small nuclear ribonucleoprotein U4/U6.U5 subunit 27)
- GPS2 (G protein pathway suppressor 2)
- CFAP161 (cilia and flagella associated protein 161)
- TMEM26 (transmembrane protein 26)
- XPNPEP3 (X-prolyl aminopeptidase 3)
- CHRDL1 (chordin like 1)
- ARHGAP45 (Rho GTPase activating protein 45)
- DRAM2 (DNA damage regulated autophagy modulator 2)
- MAP3K1 (mitogen-activated protein kinase kinase kinase 1)
- TRERF1 (transcriptional regulating factor 1)
- SINHCAF (SIN3-HDAC complex associated factor)
- SUSD3 (sushi domain containing 3)
- CPLANE2 (ciliogenesis and planar polarity effector complex subunit 2)
- H4C1 (H4 clustered histone 1)
- MYO1H (myosin IH)
- ICAM1 (intercellular adhesion molecule 1)
- GRM8 (glutamate metabotropic receptor 8)
- LY6G6C (lymphocyte antigen 6 family member G6C)
- POGLUT3 (protein O-glucosyltransferase 3)
